GSE217452 3 V 0 DOCETAXEL HUMAN
Homo sapiens, Enrichr library RummaGEO DrugPerturbations 2025

Study: GSE217452
Set type: genes differentially expressed after treatment with a drug or compound
Resource: https://rummageo.com/

Up-regulated or higher (1614):
DNAAF3 TMEM164 TOMM70 ESM1 SEMA6D PIK3AP1 TNFRSF19 PRDX2 DVL1 SPANXN1 SEC14L1 GATAD2A ULK1 PSEN2 KIF15 DHRS2 PRKCSH TRRAP IFT56 RNASEH1 FTSJ3 PLCB4 PRIMPOL RBM10 NHERF1
DLG5 POLR3A TBXAS1 PIK3R2 PBK SPTLC3 PRNP RNF182 ARF4 KIF1B SBDS VTCN1 PREX1 CDK1 SLC35E2B PHKA2 UBTF ANXA5 RGS2 PHETA1 ZNF71 LRBA APPL2 FGFR1OP2 BTBD3
NDUFV2 RRM2B MGRN1 SIPA1L1 FAM20C LMAN1 NTSR1 ABHD2 MATN2 COL6A2 ANAPC5 EMC1 FIP1L1 TYK2 KIAA1549L SEC22B COL6A1 MUC7 ZNF83 TRERF1 GM2A MTHFD2L TACC1 ANXA6 SSBP4
PCYT1A SMAP2 GADD45A MMRN1 ADGRG1 CUL2 INSYN2B MTHFD1 ZNF519 TIA1 MSANTD2 KCTD8 PRKACB AGAP5 HMGA1 GTPBP1 SLC25A14 PCBP4 ATP6V1F VAMP4 ACSL4 BRINP2 MED12 GHR RNMT
ADAMTS1 FZD4 SLC16A9 KLHL24 ZNF254 CPEB4 RRP9 CTSC VTI1B GOLM2 SLC9A1 TFPT SELENON TP53RK FOSL1 KLHL20 CAMSAP2 ZCCHC17 SYCP2 DKK1 ZNF346 MSN DISC1 HDAC9 CFAP44
PRR12 ACOT7 RAD18 TAC4 MED21 RPS4X DAB2 CBX2 CENPB C9orf72 TP53BP1 TRIB1 MMP1 ANKRD50 CXCL6 CAV1 PHF20L1 MKKS KDELR2 WDR48 MICOS10-NBL1 VASH2 WDR19 VPS13D ACAA1
C8orf33 SNCB SRP9 ICMT HLTF PCDH11Y DNA2 MBTD1 TM4SF1 TMEM230 HMGXB3 NUDCD3 EMD NPM1 ZDHHC3 SAMD12 NUP133 COL5A2 TMEM192 ZWINT GRPEL2 YIPF6 KCNG1 SCAF1 PITPNM1
FSIP2 ATP6V0E1 PODXL SPHK1 SPATA19 COX18 EIF3I PCBD1 WDHD1 GTF3A NPY2R PGLS HMGA2 C1orf167 ISG15 STAG2 DRD2 AASDH SPOCK3 DSEL FGFBP1 DCAF13 ABCF3 NUDC PHEX
EHD1 ZNF175 DDHD1 FDXR CD81 PMAIP1 DPY19L4 ZNF35 DNPEP TBC1D16 SEC61A1 SZRD1 ZNF503 CALU NDST2 ZNF185 AHR RYR2 FUNDC2 CPE SLC23A1 OTUD5 FERMT1 ITGA6 FER
PCDH10 GRIPAP1 CENPI RBM5 PSMA1 KDM6A PXDN NCKAP5 PHACTR3 LYSMD3 CYB561 CTPS2 GNAI2 SCARA3 MANBA ATF5 PPARG TMEM158 PGM5 ASB9 EPS15L1 ETFB RMND5A RHOC RANBP3
SOX4 TMEM184C GLCCI1 CALCOCO2 TSPAN15 UNC5D PANK4 YWHAB CAPN2 SAMD8 EIF4EBP2 OS9 SMC1A ABCA13 JAG1 UBE2V1 CMBL ATL1 CUL4B PDE1C SYTL2 CLMP GPR37 TFG NCBP2
TENM3 B4GALNT4 ST6GALNAC1 BCAP31 LDLR ZBTB48 ELOVL4 MPZ EPHA2 INTS11 ZNF791 STMN1 IFT57 CNIH1 ZFHX4 RIPK4 GATB ENTPD3 NADK TNS2 BHLHE40 SLC35F2 GBE1 ADAMTS14 PIK3R3
ONECUT3 SLC16A2 PLPPR2 BCL2L1 MAP1LC3B CDK4 MNAT1 MYO9B TMEM167B TXNDC16 MEF2C APOL6 AP1M1 GSTP1 MID2 NRARP NBPF3 CCDC178 MAPK1IP1L DNTTIP1 PDIA3 GNAS AMZ2 CCDC69 KRABD4
PPP2R1A BRSK2 CPVL CA12 NAP1L2 MRPL34 PLEKHA6 ADNP2 RMDN1 PHRF1 ZNF275 EML6 ARSK LRRC47 TMEM43 KEAP1 TFF1 IL18 APEX2 DEGS1 SERP1 SMN2 C12orf75 PIP5K1C CST3
HNRNPH2 WIPI1 MARCKS PLCH1 ATP5PB SERPINE2 IFITM3 CKAP4 RPF1 INSR OAS2 SGCD ZMPSTE24 GNPNAT1 PCYOX1L SEMA3A SLC25A22 PIM2 PIK3C3 TMEM171 ERCC6L ZNF17 PCDH20 YKT6 TMEM221
NHERF2 SUPT4H1 ADAM15 KIAA0586 ANKRD17 CEP41 ACACB UPRT TWIST1 POLR2B EEPD1 CDK5RAP3 RPS6KA5 AP1S2 FAT1 RAB27B TBC1D23 TRIM5 PCNP MLH1 MAGT1 AURKAIP1 ZNF706 METTL13 RPN2
CLIP2 KCND2 FABP5 ZNF134 AP3M1 GMFB SELENOT NFIX TTC19 GNG2 NBPF14 CD63 ISL1 FANCB CD24 TEX2 MAGED2 YBX1 WASHC2A CASKIN2 MPP4 ATP6V0B GPC4 QARS1 SMARCA4
DERL1 LTBP1 IDH3G CRTC1 DGKE ATPAF1 FAM32A OR2AE1 TRIM58 SELENOF NSFL1C COX7B2 RBSN RWDD4 DIXDC1 ZSWIM4 HDAC8 DCTD CALM1 MBTPS2 TMX4 PRDX4 ZNF532 IRX2 GRINA
ZBED5 POC1A PPDPF ZNF621 RBFA NDRG4 PRRC1 CRY2 CTSO SPATS2L FAM149B1 RBPJ PPID CELF1 CHCHD1 RAPGEF2 COTL1 MPHOSPH8 HTATSF1 ABLIM3 SPATC1L PRSS58 FARSA MTMR1 PRELID3B
FER1L6 TCFL5 TSHZ1 GET3 TMEM200C PYDC1 TRAPPC11 PEBP1 CEP104 ATG16L1 XYLB PARP14 TGFBR3 EVC IMPDH2 RNF103-CHMP3 NUS1 SSTR3 SPEG NXPE3 FLYWCH1 ZNF697 TRIM33 GZMK TCF7L2
MADD EXT1 LDHA HMGN2 NAPB ZMYM3 PGRMC1 SLC35B1 PDZD2 CSDE1 ANKRD46 CHLSN E2F7 ERI3 PNPLA2 ARL8B LPXN A1CF BMAL2 HELZ2 TXNL4A POLR3G NTN5 NOL4 PDK2
CC2D1A BLTP3B CSTF2T NMNAT1 KANK2 GSK3B GALNT15 PPP3CB SSBP3 MCTS1 NT5DC2 PHB1 ZNF776 CFAP97 RBM25 WDR89 NCAM2 ABCD1 EPHB4 PLOD3 SEPTIN9 FBXO43 MAPKAPK3 SIX4 NRP1
CABLES2 PRKCH UBA1 REEP3 MAGEC3 DNAJC22 ANK3 AGO2 ACO2 FMN2 IL13RA2 TRIM2 STK38L HOXA9 SH3BGRL MAP2K6 NGEF UROD DEF6 BCAR3 HCLS1 MRPS35 HSDL1 CD47 NKAPD1
SLC35C1 RGMB GUK1 ANXA2 ZSWIM8 OGT UBALD2 TTC3 RPIA DDX5 SIM2 HSPB1 RRAGB CMTM6 TUBA1A TSPAN1 CIART NRP2 FOXRED1 PARD6G ATG12 CETN2 CCNQ ATRN TSPAN5
SERTAD2 PEG3 ADAMTSL3 ARHGEF6 RPE65 PTPRK MIB2 DDX39A SIX1 SMIM29 CREM NAPSA MBTPS1 TXNIP PLCXD3 GOLGB1 IGFBP3 CDH19 ANO10 CDCP1 ZNF766 COL12A1 CASP3 FYN PSEN1
MEX3D WDR44 PSMD13 CDA CALB1 LINGO2 SLC16A14 MRPL13 SLC30A7 C1orf35 KPNA1 CCBE1 SEC24D JUN PLRG1 FRMD3 RAB5A KIAA1217 TCTN1 ECD KIAA1549 SEC24C PEX10 TCEAL9 POLD2
ZFTRAF1 KIF2C DCAF5 CCNI FGF13 CPNE3 APOBEC3C TMEM9 TAF1 ST3GAL6 ZNF14 PARP1 FST OCRL CFAP161 FOXC1 RPL14 FXR1 CNOT3 EYA4 ARID5B MAU2 IFIT2 LOXL1 EOLA1
ASAH2B ZNF587 PLA2R1 KDM1A MACIR PRKG1 SLC38A2 SLC20A1 TRIM25 TFAP2C COX16 ZNF358 PABPC4L COL4A5 IER2 GALNT6 USP36 DPP9 MAT2A ZBTB33 TFPI2 ANO8 GRN ELMO2 NELL2
DNAJC5 SLC6A8 TRHDE LSM11 MUC13 TSC2 TMCO1 IL7R ANO1 PPP1R12C CSE1L CTR9 ZNF304 MGST2 SLC4A7 HOXA11 ZMYM4 HERC4 GSTM2 PKP2 STK10 B4GALT4 MAST2 PRSS35 KDM2B
DPF3 ALCAM PTGER2 PSMC6 ARPC1A USP54 AXIN2 UBP1 S100A2 NBPF1 SAMD9 ARHGAP29 VCF2 FSCN1 PARP3 CMPK1 B3GALNT1 MRPS6 DNAJB1 GALNT3 ABI3BP TNFRSF21 SPATA13 LAMB1 ACOT9
FOXA2 UQCRC1 ALMS1 DNAJC9 SIRAL1 ZNF469 PKIB DUSP4 ACOX1 CALD1 ZNF805 CD151 UBE2S WNT7A TWF2 FBLIM1 MYO5A TMEM45A CLTB SSTR1 ZNF91 FAM120B GPATCH8 ATG5 TOM1L2
CHMP2B RCAN3 NOC2L KTN1 APMAP CLINT1 LIN54 LFNG CXorf38 SSR3 MOGAT1 PLAU BLCAP CCDC50 RRBP1 TNNT1 TLR8 SH3BGRL3 AIDA RPS3A ABHD10 PHF8 SLC25A21 HIPK2 BNC2
ZNF248 IGF2BP2 PTPN2 CPTP APLN PINK1 MTERF3 MECP2 NPHP4 TPD52L2 PTOV1 SPIRE1 FKBP1A DOCK4 CDKN2AIP SMARCD1 UFM1 GNB2 PPP2R1B PWWP3B HCCS ANKRD13C ARAP3 EPOR ERGIC2
NOTCH2NLB SCPEP1 FAM131B UBE2O MACO1 TMEM165 RNF11 PGRMC2 DNAJC11 TRIM28 JCAD C1orf174 SLC10A3 ZNF419 OFD1 BAG3 DACH2 SERPINB3 UBB ZMIZ1 SPTY2D1 PCMTD2 CFAP91 KRT75 TLL1
SOCS3 RNF113A PHTF2 UBE2A SLC25A4 TRMT5 DYNLL2 NREP TMEM39A ABHD5 TONSL XRCC2 MMAB CYP46A1 INPP5D AKR1B10 CCDC22 FOXL1 PPP1R8 STK35 MRI1 PLS3 STX2 RRM1 TRMU
ZFYVE1 RCN3 FYTTD1 BET1L CD59 G6PC3 SECTM1 CLCN3 GKN1 NRBF2 MARCKSL1 ZRANB2 PDCD6IP CYRIB CNTNAP3 SERPINB8 WDR82 XPNPEP3 HSPH1 AMH VCL EPN1 DTD1 NDRG1 ZNF250
CENPL DENND2A KAT14 PRICKLE1 PLCG1 ABCA10 WDR5B SEMA7A TLR4 ACSL1 TALDO1 NXF3 AGA SAR1A PRDM8 BRD4 HERC3 RELCH MAVS PPP6R1 TBC1D15 FGF1 TOX LMLN STAU1
ELL2 SYAP1 NCOR1 NANP GSDMD ZNF75D TXNL1 SEC13 PGK1 RTL8C TBX3 FHIP2B NACC1 TNNC1 PLCD3 TLK2 OLFML1 RIOK2 NAA50 ACTN1 AP2A1 ITPKB YWHAZ NOSIP LACTB2
RTN4 VPS39 NPAS2 CCDC14 SCRN3 SDF4 SIRPA PSMA7 CCDC9B GJA1 GFUS SLC25A53 ZNF616 MTM1 ATP1A4 CD320 HSPA1B HSP90B1 GNB1 JADE3 AMPD3 METAP1 TOP1 SLC4A3 C14orf39
INTS13 DLAT TM9SF2 CLASP1 GMNN NSF NUCB2 FAM120C ANXA11 TOLLIP CHPF2 RBBP9 CPA4 MAGED4 OSBPL2 NOTCH1 RAP2A WASF2 LGALS3BP VAMP3 KCNMA1 TFAM PRPS2 AP2M1 BTN3A3
CNRIP1 AMBRA1 SPAG9 EPHA5 ELL NAA10 TIMP2 GCDH EPM2AIP1 HMGN3 TM7SF3 ANTXR2 CCNH EMP1 DSC3 FBXO28 LNP1 SLC35B4 RTEL1 BSDC1 KCTD5 KCNN4 PLTP STAU2 MOV10
LMNB2 DFFA RASL11A PIP4K2A TOMM34 SARAF NRK MOB3C SMTN UBE2W UBE2Z CTSD HSF1 HERC1 KRTAP4-9 PLXNA1 ATXN7L3 VEPH1 NRGN GK NES TTYH2 RAC2 DYNC1I2 ZNRF1
STX16 DOCK6 VBP1 CACNA2D1 ARMCX3 ZNF761 SOS1 MORF4L2 JMJD1C RNF123 NPEPPS LDOC1 ATG3 DCAF4 SH3TC2 FAM110B POLR1B HOXA13 AP1S1 RBBP5 APEH PPP2R5E MARCHF9 PRKX SLC25A16
FBXL17 PRXL2B NAV2 ADO PFN2 IGBP1 HP1BP3 LZIC TTPAL ATP6AP1 CLOCK SNX12 THOC3 NOL9 H3-3B SYT9 TMED9 ADGRB3 PDCD4 PLEKHF2 MLLT11 RORB ARMCX6 DYNC1I1 ZNF749
PRICKLE3 PPFIA3 PARD3 WDTC1 EXOC7 CHML USP12 CBX1 ZC4H2 PLOD1 ABCD3 FBXO38 DIP2B ADGRE5 EPB41 BCAS2 CCDC25 MTARC1 CSNK1A1 ZNHIT6 HOMER3 RBL1 DYRK3 ATP6AP2 TRIR
LPIN3 GTF2F1 PDHA1 IQSEC1 FAM117B TIGD4 RND3 NDP UBE4B CEP192 FGF5 PTMA ACAP3 CTPS1 XPO7 PRRC2C CHURC1-FNTB ZYG11B ZCCHC24 NETO1 H4C15 EIF5A2 SCN8A TBX2 PRRG4
MYSM1 TSPYL2 MSL3B PKIA SLITRK6 SERPINB7 NMT1 PSMB2 APLP1 RPSA MTCL2 ATG14 EIF2B5 MYD88 CBX8 DDX49 GBX2 SH3RF3 PRKAR1A EFCAB14 RASSF8 SYNJ2 P4HA1 PTGDR SKI
MAF1 DDX60L PNPLA6 ETV4 CXCL3 SSR4 AZIN1 ACSS2 FOXO4 AMMECR1 STAC2 MAPKBP1 CTSZ SRP72 PLXNA3 ST3GAL4 PRPS1L1 LRRC59 APBA2 STX12 PCOLCE SHISA3 PLCE1 C3orf18 AK1
ALDH1A3 DCAF12L2 ZKSCAN2 SENP2 FGD1 ARID1A RER1 CMSS1 IL6R ADCK5 CDK11B ATAD3A TENM1 MDK GAA SEC22A CCDC190 KSR2 PDHB SEZ6L2 LARS2 LRATD1 KDM5C RBM3 LY6G6C
OPRL1 CRY1 DYNLRB1 VPS26A MIA3 HSPBP1 COPB1 NXF2 SMPD1 C11orf58 RBM6 BHLHE41 RHOBTB1 CLSTN1 SZT2 USP13 CRTAP RTCB GOLGA3 PXMP2 CDK6 UPF1 ECI2 UBE2J2 SLC35E1
HECTD4 ZSWIM7 POM121 EVI5 SPTSSB SLC16A7 NOG SCGB3A2 TEX264 C2CD2 DCAF7 DCLK2 UBL4A FAM107B PRDX5 RNF32 SCOC CA5B PLPPR5 SOX13 GABRA6 PRPF6 AKT1S1 WNT5A ZFYVE26
UPF3B TMEM47 SH3D19 PPA1 PHF3 ERCC6 PTPRA SLC25A5 PAICS TBKBP1 SNTB2 WBP2 NME5 TBC1D9 PKP1 PYGB PIK3C2B CTHRC1 ATG4A DDO GPAA1 LAS1L CAPRIN2 IPO13 SSU72
WASHC5 MYPN EFNB1 CPNE9 ZNF133 MRPL37 CCDC92 RPS6KA3 C4orf46 TYSND1 OSBPL1A CDK14 NRIP1 GSPT2 HAPLN1 HOXD13 RHOA GPRC5C PRELID1 HNF4G SLC16A1 ISOC2 TIMP1 MAL2 ZNF251
STIMATE MED6 TAF9B KLHL15 SUCO SLIT2 TTLL11 RNASE12 ZNF664 TSPAN6 TM4SF19 CCDC136 COPE COL4A6 ZNF432 IFI44 TNPO2 TSPYL5 VSTM5 RINT1 MAP4 SAP30 ETFDH DTX3L NIPAL3
RAMP1 CNTN5 CLU HUWE1 ZNF703 MPRIP COMMD5 RMP64 TTYH3 TNFRSF11A GRSF1 BCAS3 USP9X HOOK2 GLT8D1 EVI5L HMGN5 SYNJ2BP DGKZ RBMXL1 SERPINB2 ITPRID2 TMEM92 NLGN4X SRC
TGFB1I1 MAGED1 TIMMDC1 ZMYND8 STX1A TMBIM4 KAT2B ITGBL1 TMEM59 DNASE2 ZNF445 ZNF343 ORAI2 CDK5 KIFBP IDO1 ZNF711 FOXJ3 PRMT1 CLDN4 CANT1 PPIB RABL3 ARHGAP24 CCNY
DNAJC16 F2R RTF2 PHF6 ERGIC1 OR8G3 PABPC5 WFS1 TBC1D25 AOX1 RIN2 NUCB1 LAGE3 MLPH GDI1 TES SLC25A39 SACM1L ATXN1 FNIP2 PHTF1 TMEM254 MTCH2 PSMD2 FSTL1
PPFIBP1 CTBS HDAC1 KLHL21 RPS6KC1 UQCRB ZNF197 IL17RC CNPPD1 PGM3 EHF DLGAP4 VDAC2 EVA1A MAN2B1 FAM43A ZNF446 VHL PLP2 GRB2 CTTNBP2 HTRA1 VEGFC COL13A1 SLC9A7
HMGB2 TMEM94 GLB1 ADCY9 KRT6B DCK ZSCAN1 PQBP1 MIPEP FBF1 ARHGAP42 CXCL1 VPS8 CKAP5 CENPU LRRC41 DNHD1 MAN1A1 BOD1 PSMD10 PDIA4 KAT6B SGCB MSL3 MKRN2
ANXA7 HSPA1A PALLD SIN3B PEX16 RRAGC DAGLA DGAT2 CCN3 TPRG1L CNGA2 MOCS2 ARHGAP31 SNU13 ROBO1 MOSPD1 TRIQK RAI1 R3HDM2 BCO2 SNAP47 ACTR10 CAMK2G MORC4 CHPF
ARHGEF9 CGRRF1 PPP1R16A IL33R CCDC47 ZNF436 BRD1 CALR KCNK1 OAS3 KLHL42 ACSF2 CDC42EP2 ARHGAP39 POU2F2 RAB3A MEAF6 EIF3G AKAP9 GGA3 SRPRA TSR2 GORAB CILP POLR2K
EXOC1 SIPA1L3 SPCS3 FAM162A PLXNA2 TTC7B RLIM RCAN1 ZDHHC9 TLN2 MRPS16 YOD1 SLC4A8 PRPF31 COQ8A ARAF PHKA1 RTKN2 THEM6 TEAD2 SUPV3L1 MAP4K4 PIGH RBP4 PUS3
PABIR2 PIGT ARPC4-TTLL3 ACBD3 ZNF549 CPT1C EMC10 ANKRD30A EXD2 TBL1X LPAR1 UBR4 PSMA3 CACNA1S ATP9A AQP7B MAD1L1 FKBP10 TRIM38 RSAD2 ARF1 CFH CLHC1 SF3A3 ADAM12
DRG2 MFN2 ZNF81 FAR2 ZNF473 APOBEC3B CCDC171 PER2 PPP1R3F FCHO1 RNF103 CBR4 MAX BIRC5 NR3C2 MAP9 DSTN KLF10 CDK16 PER3 PPIP5K2 PKIG STRADA RECQL4 TMEM255B
FUT8 SRSF4 PLXNB1 VPS4B CTSA FTSJ1 WDR83OS IDS NSDHL SNRK UBFD1 DUSP7 ANPEP CPSF1

Down-regulated or lower (1408):
NACA, TGFB2, PLOD2, UBA2, EDIL3, SHISAL1, NOD2, RBM8A, PPP1R3C, BLTP2, FANCL, REXO2, RPSA2, CDT1, GAREM1, NCOA4, PITX3, NUMBL, RANBP1, PPP2R5D, LRP3, RUSC1, RNF212, C1orf56, BAG6,
RADX, KCTD20, MYO7A, CENPO, GNAQ, UMODL1, PATL1, PRC1, NCAPD3, RAD23B, TMEM267, LRFN4, MATCAP2, NMT2, ARMCX2, FOXA1, TAX1BP3, YBX3, ZNF426, CNOT7, NPC1, ICE2, HINFP, RNF2, DENND2D,
CAMK1D, ALDH2, TOMM20, ABL2, MRPL16, DNAJA2, TMEM123, ADD2, SEMA6B, BCL9L, ZNF704, NCS1, TMEM259, PGM2L1, STK24, AMFR, PSMD5, ADM2, EIF5AL1, ZMYND11, BNC1, PGM2, RNASEH1, NUAK2, OPTN,
SETD6, RPL4, TMOD3, CAMSAP1, AKAP17A, PRKCE, WDR37, ENPP5, C6orf141, CDK5RAP2, MITF, PATJ, ARPC5, CHRNB1, GSTO2, MEST, PWWP3A, SLC25A35, PRDM13, ZFP91, PTER, IDH1, TUBB8B, CNTROB, ABL1,
FAM171A1, DPY19L1, SPTAN1, MLLT10, WDR1, KLHL32, LYSMD2, TOB1, PRORP, CEP55, ZDHHC4, MTCL1, FBXL5, C1orf116, ZSCAN12, PRRC2B, PUM3, DUSP12, KIF23, KCNS3, ADAMTS10, COMT, PAWR, H1-5, DENND10,
MCM5, DMKN, CLN8, KIRREL1, ERAL1, LSM14A, MTFR1, ZNF582, PTPRG, ZDBF2, CPM, GNA15, BLTP3A, DIPK2A, GPS2, SCARB1, FUBP1, MYBL2, RGPD1, FASTKD3, TCF7L2, ZMIZ2, GALNT17, GTPBP4, TOR1AIP2,
NHS, BRD2, UGDH, CIC, RAB15, SETDB1, APRT, HJURP, ZBTB38, B4GALT1, TMEM170B, NOLC1, RAB2A, GLDC, RFX7, TFAP2A, SFMBT2, MICAL3, KLHL23, ANKRD27, ZNF714, LAMC3, CALM2, PFKFB3, CERCAM,
MAP4K5, PPP1R7, DHX37, CD276, AKNA, E2F6, ACIN1, PPP2CB, FLOT2, TIPIN, DTX2, ARID4B, MYO1D, CHD1L, MERTK, MDC1, CDHR1, SLC35G2, AATF, HELLS, FLNB, AK3, DHCR7, BTG3, SPART,
GLO1, AKR1B1, RNF138, FBH1, NETO2, CCNYL1, GOLPH3, GAPVD1, MYO3A, DROSHA, DDX1, PTCD2, EXOSC2, TM9SF3, CDC42BPB, ARAP2, NAB1, ZNF502, KDM5D, NCEH1, METAP2, MAPK13, ALKBH8, HFE, MAP2K2,
CAMK2N1, PKP4, BID, DCAF12, GOLM1, MYBL1, DDIT4L, ASCC1, DHTKD1, GPC1, PSMD11, FBXW2, PBX2, C3, PDE8A, PPIC, MTUS1, PPP4C, SUSD1, DGCR8, KCTD11, TUFT1, RAP1GAP2, ANKRD2, RELL1,
ABCC10, ERLIN1, ANKRD36, CNN2, MRM1, PFKP, ZBTB35, SLC37A4, C11orf86, TMEM215, SLC41A1, DSG2, KRT8, ZNF839, NELFE, PNMA2, ZNF232, AGBL5, LDLR, OCLN, ZNF114, UAP1, IPO9, TMEM245, DCUN1D5,
TREH, GTPBP2, LRPPRC, HTATIP2, BCL2L13, FAM20B, CNPY3, SEC61A2, STOM, RFLNB, TP53, BTBD6, PPAN-P2RY11, STRIP2, RASSF10, PCK2, AXL, NELFA, CADM1, POLRMT, USH1C, ITFG1, ANKH, DIRAS2, KRT18,
ATXN7, DAZAP2, SERPINH1, TAF15, SSNA1, HTR1D, DDX17, ITPK1, NDUFS7, B3GNT2, ARFGEF3, ATXN2, RC3H1, YAP1, TBC1D22B, FDFT1, PEX26, SLC17A8, IKBIP, ATP1B3, NOL12, SHMT1, WNK3, SNX19, LMBRD1,
PHLDB1, MUC1, NUP58, C8orf48, RFK, TMSB4Y, IL1R1, SDC4, PITPNM3, EIF3C, LAMC2, ATP6V1H, SLC30A9, LOC102724428, SHC1, ST6GALNAC4, RNPEP, CCDC88C, ZCCHC7, TTC39B, ARMCX1, CXCL2, EFEMP1, SNX27, SUPT16H,
PMEPA1, NAMPT, ZNF574, KIAA1958, CDV3, CYP26A1, PODXL2, ATE1, RIMS2, KLF6, CDC42EP3, FGD6, ZFP64, NUP155, GTF3C5, CTNNAL1, SOAT1, WDR41, DAPK3, RPS4Y1, RPL36AL, RBMS2, UBE2R2, CRK, ANXA3,
TCEA1, UBE2J1, EGLN1, VPS13A, ZSCAN30, CIZ1, CD46, RASEF, GRK2, IFNAR2, KIFC3, PALS2, TACC3, MFF, DSPP, ANKRD9, SEC11A, GMPR, PDZD8, ZNF560, TACSTD2, RBM14-RBM4, COX15, PTPRE, PLA2G4A,
ASPH, ZNF879, BARX2, CTTN, ACBD6, TOX2, TRIP6, HNF1B, RB1CC1, LPCAT1, PTBP3, ARHGEF39, LDHB, HLA-B, RRAGD, KCNQ5, TBC1D14, RUSC2, SOD2, B3GALNT2, SIGMAR1, WNK1, TTC7A, SNX17, PTGR1,
EXO5, TMCC1, DKK3, CIPC, GFPT2, ARHGEF12, EPCAM, LGR4, STAT3, NXN, MT1A, FNDC3B, EPDR1, FLG, STAT5B, PDS5B, PDE4A, ADRA2C, SGTB, NPM3, UVSSA, CHD8, COCH, PNMA6A, SPRYD4,
EIF4B, RAB17, KIF11, ATIC, ARHGAP45, PTRHD1, SREBF2, PRRC2A, RAPGEFL1, MORF4L1, MUS81, RNF144B, COMMD4, RNF167, NEDD4, HMGCR, BRD9, PKN1, TMX1, CACUL1, NCLN, SNW1, TXNDC5, MPDU1, CTSL,
XRCC3, SMARCC2, UGCG, ZNF285, NBPF15, DONSON, PDXK, GLRX3, MTHFD2, SNRNP48, EPB41L4A, NUDT3, WDR43, CEP70, CXCL16, KIF20A, THEM4, TNFAIP3, HOOK1, U2AF1, H2BC12, DSE, POLDIP2, STAT5A, CALM3,
URI1, HKDC1, FURIN, TSPAN7, UCK2, GATA2, WWC1, TAPBP, IL32, SMPDL3B, COASY, HLA-C, DHFR, HNRNPC, TSLIG3A, LGMN, SLC44A1, PSME3, NCOA7, MCPH1, MTA1, MSI1, TNFRSF1A, UBQLN1, GEMIN4,
TRABD2A, GPANK1, HMG20A, ARL6IP5, MED28, KBTBD11, SCFD1, C1QBP, FOSL2, KHDC4, KCNH4, RNF220, TLCD1, EARS2, UBXN8, CDC42EP1, LARP4B, GPSM2, ATP12A, PDLIM2, SNRPA1, PALM2AKAP2, SET, MYO1E, VLDLR,
TUB, THAP7, TMEM14B, LAPTM4B, ZNF646, HOMER2, TMEM129, PIGO, E2F2, CLDN23, ACO1, GARS1, DMAC2, BTN3A3, LTA4H, MMP24, GK5, UBA3, ELOVL2, RASAL1, TDRKH, EGLN2, VARS2, FANCA, ACTG1,
SLC22A3, TLR6, SCO1, SAV1, PRPF3, HMBS, VAV2, PSMC1, BAZ2A, FAM177A1, MIA3, RBM17, LASP1, TBC1D30, PFN1, KAT2A, CSPG5, KIF21B, NIT1, QNG1, LBR, SNX30, ZNF410, WDR26, PHF19,
KIAA0930, HIF1AN, EPAS1, STRN3, MYH10, C1GALT1C1L, AP4S1, MYOF, NKX2-1, KCNF1, VEGFA, CYP51A1, DLGAP3, FAM110C, NAAA, MCU, LPP, RRP36, LHX1, ADAM17, AP2B1, PRCC, AURKB, LZTR1, MYEF2,
ATP1B1, NEIL2, PICALM, L2HGDH, SLC25A37, F11R, SNRNP35, MRAS, ALG8, MARCHF4, CT83, SH3KBP1, UBAP1, JAG2, CAV2, ZFYVE28, NLN, NEU3, ITGB1BP1, CSF1, NUDT17, ANP32A, NELFB, CELF2, NUMA1,
PPWD1, PTEN, HOXB8, SLC6A6, MAPKAP1, SARS2, GRAMD1B, FDPS, B4GALNT3, OXCT1, SLC39A1, ADAM9, MINDY1, ZHX1, EIF3A, TGFBR2, TLCD4, STRN4, ANTXR1, ATP11A, MYH9, CD74, TARS3, FZR1, DOCK1,
GIPC3, ZNF470, NFKB2, SBNO2, TGM2, KLHDC7A, LAMC1, DNAAF2, CENATAC, ARPIN-AP3S2, PDE4D, ASB6, SLCO2A1, HOXB5, MRPL45, ANP32B, GPATCH4, GDI2, DGCR6L, OR10AD1, FMNL1, PPP2R3C, ELAC2, PLEKHG2, IL1RAP,
TINAGL1, ANP32E, ID1, NCBP1, EMB, ANKRD44, CA2, NSUN2, DDX56, GCLC, RHPN2, ATP5F1D, GRHPR, NQO1, TMED2, CORIN, EDN2, CRB2, OVCA2, LTAP1, NIBAN1, SRSF8, LTBP3, WSB1, BPNT2,
CARD16, RNF40, LAMA1, CFLAR, FLII, NUDT5, ZFP42, PCDHB6, PPP6C, TSKU, TNFAIP2, C9orf40, TUBB6, MGST1, PAXIP1, CSNK2B, TMBIM6, BLMH, FLAD1, ARL10, CCN5, FOXA3, FBXO17, TMEM151A, FKBP5,
ARHGEF17, TMC5, MYO19, BIRC3, HINT3, ASB13, SPAG5, CLRN3, SOCS2, NGRN, DUSP22, SLC29A1, NINJ2, DMTN, PRIMA1, MRRF, CERS4, BMP7, PLEKHA1, MAP3K14, PRPSAP2, GRIK4, AHSA1, EFCC1, RFX5,
CHST3, AGTPBP1, ADAM10, CERS2, HSPA14, CCNB1, RBM42, FGF12, ADCY8, GALP, EZR, EIF1AY, FOXL2, MTX1, MISP3, RALGAPA1, DDIT4, PPRC1, USP18, HIC2, CACYBP, CEP170B, SEL1L3, AREL1, PWP2,
LYN, WDR62, CTNNA1, VSIR, SLC31A1, LMNB2, CNN3, ODF2, ASNS, RPL9, SPPL2A, GABRQ, UTY, XPR1, PCCB, MRPL15, NAPRT, SEMA4D, GSR, MMP24OS, EDEM3, EMG1, CYB561A3, TSPAN2, CLIP4,
MMUT, PTBP1, RPS6KL1, GLG1, PCDHGA5, RGS3, SLFN11, CSRP1, RPRD1A, KRT7, TPBG, DAZAP1, GAREM2, NADK2, TESC, RAB11FIP1, RAB34, LIN9, ATRNL1, VARS1, TCF12, CLNS1A, LY6K, HNRNPL, OAT,
TCHH, USP25, CLDN1, GBA1, ACLY, AREG, TK2, CTCF, DNAJB4, RHOD, AARS1, ATP10A, PAFAH1B2, GNL1, IFFO2, MYL9, CTDNEP1, ADSL, ZFP30, MAP7D3, ZDHHC18, CD2AP, ERBB2, CDC42SE1, ATP5F1C,
TKT, PRKCQ, NSD2, TMEM63B, HEXA, RORA, PTPN14, RPP38, ABLIM1, NOL6, DIP2A, SLC12A8, ZYG11A, PRXL2A, TOX4, ADPGK, CUTC, SPNS1, RASA2, C11orf96, MLLT3, DRAM1, CMTM4, PLEKHG4, SMIM24,
ABCD4, PRDX3, CHD7, NOB1, TNIP1, B4GALT6, NKX1-2, ATP5MC1, TMPO, BNIP3L, DNAJC7, PPP4R3A, RAB31, RRP1B, IRAK3, VIM, LATS2, PTTG1IP, MCM4, LAMB3, ICAM1, SFXN4, ELOVL6, DNAJA4, CYB5A,
NKX2-4, TRIP13, EHD2, MCM10, EEF2, ANK2, GLOD4, SQOR, WNT7B, CPNE2, DHX9, GPRC5A, ZNF592, SDCBP, MICB, TLN1, GUCD1, MTG1, SF3B4, LETM1, SLC35B2, CSNK2A2, C1orf115, LSR, RNF115,
GABBR1, CFAP73, POLR3C, PELP1, ERG28, METTL3, AP3D1, TAF4B, CARD11, UPK3A, AGFG1, LTBR, CBL, TASOR2, TBX4, NUDT1, UBL4A, CRIM1, QSOX2, RIOK1, UBQLN4, CDH15, MIEF2, SLC25A21, BAIAP2L1,
CFHR3, POLGARF, RMP24, CHPT1, ANXA9, MMP14, SLC75A1, PAIP1, OSBP, MOGAT2, FAXDC2, MISP, TJP2, ZNF747, CECR2, IRF2BP2, PTGES2, MARVELD1, ATF4, OCIAD1, TRNP1, USP22, LGI2, KCNK5, APEX1,
TOP2A, PLEKHG4B, PPP4R4, MRPL13, F3, CORO2B, BDKRB2, CLMN, CHUK, SUMF2, LMO3, CEMIP2, RAB3B, CHCHD7, SLC39A8, TSEN15, MCCC2, AAGAB, CARNMT1, FAM120AOS, ANGPTL4, TSPAN18, IARS1, PLAAT3, DDR1,
PDE3B, ULK3, DPYSL3, CAVIN3, FMNL3, GTF3C6, SH2D5, TMEM98, SARNP, NEK9, GLB1L2, RAB5C, PRPF4, MAFG, DDHD2, FASN, MTR, MGAT4B, YY1AP1, PLLP, ETNPPL, SLC35F6, MEF2D, MTMR12, ZNF585A,
CYS1, SH3GL1, KASH5, AMOTL2, NUDT7, SMOX, CDCA3, MBD4, KLF8, TEDC1, TDRD5, C1QTNF6, CDC123, SH3GLB2, MED15, TOR4A, MEIOC, GALNT14, PPP2R5C, RACGAP1, HNRNPUL1, CXADR, PARP2, PKHD1L1, MCM3,
H1-2, TOR1B, STC2, OGFRL1, SDHA, MAPRE2, TKTL1, PTGES, STOML2, S100A11, PADI3, PALD1, GPX3, MARS1, YY1, ARHGEF10, HYOU1, KIFC1, SLC16A13, SLC7A1, NSMAF, IRAK1BP1, FAF1, NRAS, ST8SIA6,
DNAJB12, NR4A3, CDYL, CTBP2, MUSK, ARF6, DIAPH1, SLC1A1, BLOC1S1, SLC29A2, CDC20, BASP1, SOAT2, CDC42SE2, LARP1, TRAF4, PPY, KRT80, NRCAM, ZFAND6, UBXN6, PPP1R26, TMEM69, PLPP2, SCARF2,
NT5E, HDAC4, CHST15, TRMT1L, NIBAN2, NLRX1, TPGS2, IL4R, HNRNPD, CD2BP2, MPZL2, IER5, KYNU, KLRF1, PBX3, LYPLA1, MOB3B, SNAPIN, SLC39A6, BTAF1, WDR18, MRPL50, TGFBR1, MELK, ATAD2B,
SACK1G, KRT4, SLC2A1, UCP2, ASRGL1, ARHGEF2, EPHB2, HNRNPK, PPP1R3B, USP6NL, ZNF875, TSR1, PROSER2, SLC25A15, SLC44A3, ELOVL5, LHFPL3, MYEOV, DOK1, RSU1, NPTN, TELO2, ARHGEF26, MAN2A2, SRP54,
PTPRF, ATP6V1E1, HMGB3, RUMY4, HEY2, RUFY4, ZNF572, CNRIP1, IDI1, POGZ, SLC25A23, NR0B1, RANBP9, WDR46, STEAP1B, FZD7, ALDH16A1, SNX6, ENTR1, JTB, NFKBIA, ERICH1, PPM1G, CSF2RA, SERTAD4,
GADD45B, MYOM2, CEBPG, FAM120A, PNLIPRP2, KLF7, CPSF2, CIB2, RABL6, TIMM17A, NF1, URM1, ZSCAN26, DENND4B, PFAS, BRDT, B3GLCT, ADAR, EGFR, TTC31, POPDC1, SRF, PAPPA2, FAM219B, CCDC142,
SOX17, ANKRD18A, SPNS2, ZFAND3, ZNF397, PTPN3, TCF7L1, NNT, SLC25A3, PLEKHJ1, LOX, POLL, NEK6, PRSS23, IL10RA, TRIP10, ETF1, COBL, ARMCX4, BCAT1, BCHE, PSAT1, METTL17, UBAP2, EIF1,
ADGRG6, PDGFB, CENPK, TLK1, BCL3, SSRP1, ANAPC7, NKX2-5, PIGS, HAX1, BMAL1, ENPP4, MAP3K20, MPZL1, KCNQ2, CKS2, SMC5, PLIN2, IQGAP2, MBIP, CRKL, AFDN, ABCC2, RASAL2, NFIL3,
RBPMS2, MTA3, RAB6B, UPP1, BTG4, TWIST2, CASC3, UBE2K, PRR5-ARHGAP8, TARS1, BICD2, CDC73, VPS45, CERS1, MCL1, UBE2Q2, IGF1R, SDSL, SRGAP2B, TSTD1, TPM3, CDC6, RIMKLB, PPP2R2C, LOC102724560,
NCSTN, RASSF3, SLFN13, BEND7, POU2AF3, TNFAIP1, APLP2, MAP3K21, TAOK3, SRD5A1, HPCAL1, ENSA, PHF12, PPM1B, AMIGO2, STRBP, FANCG, SLC71A2, GGPS1, ABHD17C, NEO1, NOL10, NUDT18, SLC38A10, GBGT1,
PARP6, SERPINB1, CFAP251, DNAJC21, TRIM16, SEMA3C, NUCKS1, PDE4DIP, CAVIN2, ASPNAT, ERI1, CEBPD, UBE2T, POLE2, RUMY3, FEN1, TRAF3, TRIM26, TIAL1, TOR1AIP1, KRABD1, KLHL36, PCSK6, THBD, BAG2,
ALDH1B1, ZBTB5, OSMR, RPL10A, RPL7L1, NRBP1, DPYSL2, EME2, BICC1, IL15RA, TFPI, STAT4, PIP5K1A, TOMM5, TTLL12, PHF10, RPRD2, SEPTIN2, DDX43, CTBP1, CCDC85C, DCLRE1A, CRAT, PVR, NAV1,
IVNS1ABP, SEC14L3, PRMT3, EZH1, PTPN18, STAM, NAA35, ZIC4, CDC42EP5, PRTG, FAM169A, EREG, TBC1D2, PPIL1, SHOC1, NFKBIE, TARBP1, SMARCAL1, KCNQ3, SMG9, RAB38, MVP, ZNF22, CCT5, SURF1,
UNC13B, MTRR, CGN, ARL6IP1, TPX2, MRPS22, ALDH3B1, CKB
